Organism: Homo sapiens
Source: Harmonizome dataset DeepCoverMOA Drug Mechanisms of Action
Set type: drug perturbation
Association: gene-small molecule associations by differential expression of gene following small molecule perturbation
Measurement: protein expression by mass spectrometry

High expression (100):
- F13A1 (coagulation factor XIII A chain)
- S100A4 (S100 calcium binding protein A4)
- IFT74 (intraflagellar transport 74)
- CKS2 (CDC28 protein kinase regulatory subunit 2)
- HSPA5 (heat shock protein family A (Hsp70) member 5)
- PTMA (prothymosin alpha)
- CSTB (cystatin B)
- RWDD1 (RWD domain containing 1)
- PTMS (parathymosin)
- PPP3R1 (protein phosphatase 3 regulatory subunit B, alpha)
- UBR7 (ubiquitin protein ligase E3 component n-recognin 7)
- POLK (DNA polymerase kappa)
- MKLN1 (muskelin 1)
- KATNIP (katanin interacting protein)
- RPL36AL (ribosomal protein L36a like)
- CYCS (cytochrome c, somatic)
- CNPY2 (canopy FGF signaling regulator 2)
- OSBPL8 (oxysterol binding protein like 8)
- CLNS1A (chloride nucleotide-sensitive channel 1A)
- RCN2 (reticulocalbin 2)
- UBC (ubiquitin C)
- H2AZ1 (H2A.Z variant histone 1)
- IFIT1 (interferon induced protein with tetratricopeptide repeats 1)
- SLC16A3 (solute carrier family 16 member 3)
- TIPRL (TOR signaling pathway regulator)
- ACTN1 (actinin alpha 1)
- DNAJA1 (DnaJ heat shock protein family (Hsp40) member A1)
- RPS20 (ribosomal protein S20)
- HPS4 (HPS4 biogenesis of lysosomal organelles complex 3 subunit 2)
- PAIP2 (poly(A) binding protein interacting protein 2)
- SUMO2 (small ubiquitin like modifier 2)
- ZNF428 (zinc finger protein 428)
- CCT5 (chaperonin containing TCP1 subunit 5)
- CDC34 (cell division cycle 34, ubiquitin conjugating enzyme)
- SKA3 (spindle and kinetochore associated complex subunit 3)
- NES (nestin)
- ERVMER34-1 (endogenous retrovirus group MER34 member 1, envelope)
- STMN2 (stathmin 2)
- RPL7L1 (ribosomal protein L7 like 1)
- TUBA1A (tubulin alpha 1a)
- ERICH5 (glutamate rich 5)
- FADD (Fas associated via death domain)
- PSMD4 (proteasome 26S subunit ubiquitin receptor, non-ATPase 4)
- FXN (frataxin)
- PAFAH1B2 (platelet activating factor acetylhydrolase 1b catalytic subunit 2)
- RPL10A (ribosomal protein L10a)
- ARL2BP (ARF like GTPase 2 binding protein)
- HIVEP2 (HIVEP zinc finger 2)
- RCN1 (reticulocalbin 1)
- ABCE1 (ATP binding cassette subfamily E member 1)
- ANXA3 (annexin A3)
- ABLIM3 (actin binding LIM protein family member 3)
- ATP5IF1 (ATP synthase inhibitory factor subunit 1)
- TPGS1 (tubulin polyglutamylase complex subunit 1)
- ACTG1 (actin gamma 1)
- NABP2 (nucleic acid binding protein 2)
- TSR2 (TSR2 ribosome maturation factor)
- RAN (RAN, member RAS oncogene family)
- MT2A (metallothionein 2A)
- TMEM205 (transmembrane protein 205)
- DUSP6 (dual specificity phosphatase 6)
- SNRPG (small nuclear ribonucleoprotein polypeptide G)
- GTSF1 (gametocyte specific factor 1)
- LRPPRC (leucine rich pentatricopeptide repeat containing)
- SRSF5 (serine and arginine rich splicing factor 5)
- IKBKG (inhibitor of nuclear factor kappa B kinase regulatory subunit gamma)
- RPUSD1 (RNA pseudouridine synthase domain containing 1)
- FHIP1A (FHF complex subunit HOOK interacting protein 1A)
- BIRC5 (baculoviral IAP repeat containing 5)
- CALR (calreticulin)
- BOLA2 (bolA family member 2)
- POTEI (POTE ankyrin domain family member I)
- RPS10 (ribosomal protein S10)
- TFAP4 (transcription factor AP-4)
- GINS4 (GINS complex subunit 4)
- TAGLN2 (transgelin 2)
- PPT1 (palmitoyl-protein thioesterase 1)
- S100A11 (S100 calcium binding protein A11)
- CLDND1 (claudin domain containing 1)
- PGAM4 (phosphoglycerate mutase family member 4)
- MRPL57 (mitochondrial ribosomal protein L57)
- SSRP1 (structure specific recognition protein 1)
- RPL26 (ribosomal protein L26)
- CNTNAP1 (contactin associated protein 1)
- AAGAB (alpha and gamma adaptin binding protein)
- SYAP1 (synapse associated protein 1)
- RPL18A (ribosomal protein L18a)
- CALU (calumenin)
- CCDC158 (coiled-coil domain containing 158)
- MIEF2 (mitochondrial elongation factor 2)
- PSMD2 (proteasome 26S subunit ubiquitin receptor, non-ATPase 2)
- SPTBN4 (spectrin beta, non-erythrocytic 4)
- TIMM17B (translocase of inner mitochondrial membrane 17B)
- FEN1 (flap structure-specific endonuclease 1)
- PPIL2 (peptidylprolyl isomerase like 2)
- TTC17 (tetratricopeptide repeat domain 17)
- ASF1B (anti-silencing function 1B histone chaperone)
- DNAH5 (dynein axonemal heavy chain 5)
- C1QBP (complement C1q binding protein)
- CCDC88A (coiled-coil and HOOK domain protein 88A)

Low expression (100):
- PER2 (period circadian regulator 2)
- PIP (prolactin induced protein)
- TSPAN3 (tetraspanin 3)
- CD63 (CD63 molecule)
- ABCA7 (ATP binding cassette subfamily A member 7)
- TGFB1I1 (transforming growth factor beta 1 induced transcript 1)
- COL14A1 (collagen type XIV alpha 1 chain)
- CRIPT (CXXC repeat containing interactor of PDZ3 domain)
- EGFL7 (EGF like domain multiple 7)
- PLD1 (phospholipase D1)
- LYST (lysosomal trafficking regulator)
- MYO3A (myosin IIIA)
- PRNP (prion protein (Kanno blood group))
- DYNLT3 (dynein light chain Tctex-type 3)
- COL1A1 (collagen type I alpha 1 chain)
- IFT54 (intraflagellar transport 54)
- SCARB1 (scavenger receptor class B member 1)
- RHBDF1 (rhomboid 5 homolog 1)
- FGA (fibrinogen alpha chain)
- TP73 (tumor protein p73)
- PLPP2 (phospholipid phosphatase 2)
- FN1 (fibronectin 1)
- LTBR (lymphotoxin beta receptor)
- CSNK1A1L (casein kinase 1 alpha 1 like)
- ATXN2 (ataxin 2)
- FGFBP1 (fibroblast growth factor binding protein 1)
- SESN1 (sestrin 1)
- CERCAM (cerebral endothelial cell adhesion molecule)
- CRIP2 (cysteine rich protein 2)
- RASSF8 (Ras association domain family member 8)
- ZBED1 (zinc finger BED-type containing 1)
- RPS29 (ribosomal protein S29)
- HFE (homeostatic iron regulator)
- NEIL1 (nei like DNA glycosylase 1)
- SIMC1 (SUMO interacting motifs containing 1)
- PPP1R13B (protein phosphatase 1 regulatory subunit 13B)
- DPY19L2 (dpy-19 like 2)
- CHKB (choline kinase beta)
- BCL6 (BCL6 transcription repressor)
- ABCA2 (ATP binding cassette subfamily A member 2)
- CCDC28A (coiled-coil domain containing 28A)
- DOHH (deoxyhypusine hydroxylase)
- CDK18 (cyclin dependent kinase 18)
- AMOTL2 (angiomotin like 2)
- SERINC1 (serine incorporator 1)
- CLK1 (CDC like kinase 1)
- BLTP1 (bridge-like lipid transfer protein family member 1)
- CHST12 (carbohydrate sulfotransferase 12)
- FAR1 (fatty acyl-CoA reductase 1)
- NFE2L1 (NFE2 like bZIP transcription factor 1)
- CERK (ceramide kinase)
- PLEK (pleckstrin)
- TMED3 (transmembrane p24 trafficking protein 3)
- APOB (apolipoprotein B)
- BCDIN3D (BCDIN3 domain containing RNA methyltransferase)
- STK17A (serine/threonine kinase 17a)
- DAPK1 (death associated protein kinase 1)
- FGB (fibrinogen beta chain)
- DOCK10 (dedicator of cytokinesis 10)
- MT1E (metallothionein 1E)
- SLC4A3 (solute carrier family 4 member 3)
- MKRN1 (makorin ring finger protein 1)
- LMF2 (lipase maturation factor 2)
- CYB5D2 (cytochrome b5 domain containing 2)
- PTPRU (protein tyrosine phosphatase receptor type U)
- MOCS1 (molybdenum cofactor synthesis 1)
- CACNA2D2 (calcium voltage-gated channel auxiliary subunit alpha2delta 2)
- SP140 (SP140 nuclear body protein)
- PRKCG (protein kinase C gamma)
- SLC38A7 (solute carrier family 38 member 7)
- TRAF3 (TNF receptor associated factor 3)
- PLEKHA2 (pleckstrin homology domain containing A2)
- GAB1 (GRB2 associated binding protein 1)
- NAIF1 (nuclear apoptosis inducing factor 1)
- AREG (amphiregulin)
- RNASE4 (ribonuclease A family member 4)
- LRP10 (LDL receptor related protein 10)
- GNS (glucosamine (N-acetyl)-6-sulfatase)
- PAH (phenylalanine hydroxylase)
- FUT1 (fucosyltransferase 1 (H blood group))
- GLDC (glycine decarboxylase)
- SON (SON DNA and RNA binding protein)
- ATP13A3 (ATPase 13A3)
- SPATA2 (spermatogenesis associated 2)
- THBS1 (thrombospondin 1)
- CYP1A1 (cytochrome P450 family 1 subfamily A member 1)
- LAMA3 (laminin subunit alpha 3)
- NCOA4 (nuclear receptor coactivator 4)
- FDFT1 (farnesyl-diphosphate farnesyltransferase 1)
- PIK3CD (phosphatidylinositol-4,5-bisphosphate 3-kinase catalytic subunit delta)
- LPCAT3 (lysophosphatidylcholine acyltransferase 3)
- SCLT1 (sodium channel and clathrin linker 1)
- AP1S3 (adaptor related protein complex 1 subunit sigma 3)
- ATP5F1E (ATP synthase F1 subunit epsilon)
- RGN (regucalcin)
- SYPL1 (synaptophysin like 1)
- DUS4L (dihydrouridine synthase 4 like)
- VCF1 (VCP nuclear cofactor family member 1)
- F2 (coagulation factor II, thrombin)
- C1QTNF3 (C1q and TNF related 3)

Gene set: 6-Mercaptopurine
Link: https://pubchem.ncbi.nlm.nih.gov/compound/667490
